Silenced gene: P3H4
Species: Homo sapiens
Database: CM4AI KOLF21J CRISPRi Gene Perturbation Atlas, Harmonizome

Up-regulated genes (223):
KCNA7 CYTH4 PLA2G10 NR1H4 ACR SPINK4 DOK1 CAMK2A NPIPA8 REN MAGEB1 SPIN2B FOXM1 C7 ZIC1 TUBAL3 TTC24 MSMP TAS2R1 ABHD2 OR2D3 EBF3 CDC20B NPR3 DDX53
SLC39A14 SIX3 USP50 NIPSNAP2 ADAMDEC1 CEACAM20 GRIA2 SDHAF3 PCBP1 C11orf16 SLC25A43 CAMK2B RAB6C HYAL4 H2BC1 AGTR1 PVRIG PCDHGA9 AQP5 SHH SACK1B CD8B2 LGALS2 POLR1C OR14A2
KIAA1614 ZNF436 CELA2A GPR150 AGXT2 CFAP45 WDR87 KCND3 CD8B KRT80 KCNV2 CFAP47 NOTCH2NLB NRIP3 FOXF2 OR5V1 RECQL GRIN1 OVOL1 DNAAF6 TSPYL4 ZNF580 FGF7 FBXO48 SSTR3
GPR50 CST11 FYRD1 ST6GALNAC1 GLT1D1 HEPACAM LPAR5 GDNF ALOX15 BCL2A1 C9orf57 FRMPD2 SLC38A8 GPR85 WNT7B DNAI7 POU3F2 DIRAS2 GOLGA8K TYR GALNTL5 SLCO2B1 CALML4 KLRF1 SPX
PSMD10 ADCK5 KLHL41 F5 HAL PFDN5 GAB2 GATA2 QNG1 CNTD1 GCA SLC5A7 LMOD3 SERPINB7 UTS2B NOTCH2NLR FAM131C ASB9 TRIM60 IL37 ADH1C XCR1 GNAT2 CD93 BORCS8
THSD8 DYNLRB2 OPRM1 STK31 KLK6 SMIM9 HMGCLL1 CST7 FRG2C C3AR1 SYK ITGB7 AMOT CER1 AQP3 TOMM20L USP14 ENC1 EEF2 ADAR ARMS2 ARMCX3 PVALEF OR51M1 OR1I1
TRERF1 ERVV-1 ADRA1B CDKN3 IFIT1B MSANTD5 FUOM SETMAR ADRB1 NTRK2 NUTM2A TBPL2 CTDP1 MDM4 AMER3 S100A1 IFIT3 DRGX SULT1C2 SLC28A3 IZUMO4 HUS1 CLEC2A KLB ALDH3B1
MAL LBX2 TAS2R10 OR5B2 SLC39A5 DACH1 ZFP92 SFT2D3 FAM240C DRC1 EXTL3 PNLIP ATP10A RTL9 NANOS2 GAS2L2 TRPV6 GRP BCL2L15 ZC3H11D CLEC4C ZNF517 CYBB PRB4 MYD88
SERPINA11 EYA4 ADAM20 OR2T8 ZIC4 IL33 FANCI TEKT5 SPATA31H1 DCHS1 LIMA1 MILR1 TEX101 UTP25 KIF4B DMRT2 CREB1 CYP4F12 PCDHA3 PCDHGA12 NPPC PON1 ADAD2
